Organism: Homo sapiens
Source: Enrichr library LINCS L1000 Chem Pert
Set type: genes differentially expressed after treatment with a drug or compound
Resource: https://clue.io/

Up-regulated or higher (52):
AAGAB, AASS, ADAMTS8, ADCY1, ADCYAP1, ALDH1A3, APAF1, ASMTL, ATP2A3, ATP6V0E1, ATRAID, BRD3OS, CDC14A, COMMD8, CTBP2, DNAJC6, DTNA, FGA, HHLA1, IGHA1, IMPG1, ITIH3, KAT7, KNG1, KRT6A,
MARS1, NR0B1, NR0B2, NRXN3, NYX, OAZ2, OGFOD1, PDE4DIP, PPP1CA, PPP2R5B, PRPF18, PTGDR, RABGAP1, SEC63, SERPINA6, SHTN1, SNHG20, SPICE1, TDRD3, TGFB1, UTP25, ZNF10, ZNF821, ZNF83, ZWINT,
ZXDB, ZXDC

Down-regulated or lower (130):
- DUSP3 (dual specificity phosphatase 3)
- BCL7A (BAF chromatin remodeling complex subunit BCL7A)
- METRN (meteorin, glial cell differentiation regulator)
- CCL18 (C-C motif chemokine ligand 18)
- CIB2 (calcium and integrin binding family member 2)
- ABCG1 (ATP binding cassette subfamily G member 1)
- WASHC4 (WASH complex subunit 4)
- INPP1 (inositol polyphosphate-1-phosphatase)
- HADH (hydroxyacyl-CoA dehydrogenase)
- ATP2B1 (ATPase plasma membrane Ca2+ transporting 1)
- CDK19 (cyclin dependent kinase 19)
- WIPI1 (WD repeat domain, phosphoinositide interacting 1)
- TMCO1 (transmembrane and coiled-coil domains 1)
- KNOP1 (lysine rich nucleolar protein 1)
- TFDP1 (transcription factor Dp-1)
- PLXND1 (plexin D1)
- ARHGEF18 (Rho/Rac guanine nucleotide exchange factor 18)
- CCDC25 (coiled-coil domain containing 25)
- KHDC4 (KH domain containing 4, pre-mRNA splicing factor)
- CPNE3 (copine 3)
- CIRBP (cold inducible RNA binding protein)
- BCLAF1 (BCL2 associated transcription factor 1)
- RFPL2 (ret finger protein like 2)
- FNDC3A (fibronectin type III domain containing 3A)
- DLEC1 (DLEC1 cilia and flagella associated protein)
- AGL (amylo-alpha-1,6-glucosidase and 4-alpha-glucanotransferase)
- DPY19L2P2 (DPY19L2 pseudogene 2)
- HADHB (hydroxyacyl-CoA dehydrogenase trifunctional multienzyme complex subunit beta)
- FUBP1 (far upstream element binding protein 1)
- BHLHE40 (basic helix-loop-helix family member e40)
- LSR (lipolysis stimulated lipoprotein receptor)
- HLA-DRA (major histocompatibility complex, class II, DR alpha)
- NFE2L2 (NFE2 like bZIP transcription factor 2)
- AKAP13 (A-kinase anchoring protein 13)
- DCP1A (decapping mRNA 1A)
- ZNF586 (zinc finger protein 586)
- UFM1 (ubiquitin fold modifier 1)
- ENPP1 (ectonucleotide pyrophosphatase/phosphodiesterase 1)
- CACNB1 (calcium voltage-gated channel auxiliary subunit beta 1)
- PYGL (glycogen phosphorylase L)
- CMPK1 (cytidine/uridine monophosphate kinase 1)
- DNPH1 (2'-deoxynucleoside 5'-phosphate N-hydrolase 1)
- RAI14 (retinoic acid induced 14)
- DEPDC1 (DEP domain containing 1)
- CCDC33 (coiled-coil domain containing 33)
- DHDDS (dehydrodolichyl diphosphate synthase subunit)
- CREBZF (CREB/ATF bZIP transcription factor)
- OPLAH (5-oxoprolinase, ATP-hydrolysing)
- ARL4C (ARF like GTPase 4C)
- ITGA10 (integrin subunit alpha 10)
- IGHM (immunoglobulin heavy constant mu)
- C6orf62 (chromosome 6 open reading frame 62)
- TPD52L2 (TPD52 like 2)
- ATP2B2 (ATPase plasma membrane Ca2+ transporting 2)
- TMEM230 (transmembrane protein 230)
- SEC22B (SEC22 homolog B, vesicle trafficking protein)
- ALOXE3 (arachidonate epidermal lipoxygenase 3)
- ALOX5AP (arachidonate 5-lipoxygenase activating protein)
- HMGCR (3-hydroxy-3-methylglutaryl-CoA reductase)
- RSRP1 (arginine and serine rich protein 1)
- PLP1 (proteolipid protein 1)
- CASP2 (caspase 2)
- DYRK1A (dual specificity tyrosine phosphorylation regulated kinase 1A)
- REEP4 (receptor accessory protein 4)
- SATB1 (SATB homeobox 1)
- RETREG2 (reticulophagy regulator family member 2)
- ATP6V0E1 (ATPase H+ transporting V0 subunit e1)
- FAM163A (family with sequence similarity 163 member A)
- ABCA6 (ATP binding cassette subfamily A member 6)
- DRD1 (dopamine receptor D1)
- BAHD1 (bromo adjacent homology domain containing 1)
- ADM (adrenomedullin)
- EPB41L1 (erythrocyte membrane protein band 4.1 like 1)
- GFI1B (growth factor independent 1B transcriptional repressor)
- BACE2 (beta-secretase 2)
- WDR26 (WD repeat domain 26)
- CISD1 (CDGSH iron sulfur domain 1)
- CLDN18 (claudin 18)
- CDC14B (cell division cycle 14B)
- CD86 (CD86 molecule)
- DCPS (decapping enzyme, scavenger)
- ANK2 (ankyrin 2)
- BCKDHB (branched chain keto acid dehydrogenase E1 subunit beta)
- ADSS2 (adenylosuccinate synthase 2)
- CD24 (CD24 molecule)
- IGFBP1 (insulin like growth factor binding protein 1)
- RPL18 (ribosomal protein L18)
- B4GALT3 (beta-1,4-galactosyltransferase 3)
- NPEPL1 (aminopeptidase like 1)
- NQO2 (N-ribosyldihydronicotinamide:quinone dehydrogenase 2)
- DDX19A (DEAD-box helicase 19A)
- NRCAM (neuronal cell adhesion molecule)
- SOX11 (SRY-box transcription factor 11)
- MTCL1 (microtubule crosslinking factor 1)
- BECN1 (beclin 1)
- PSME2 (proteasome activator subunit 2)
- EPS8L2 (EPS8 signaling adaptor L2)
- CENPM (centromere protein M)
- EDA2R (ectodysplasin A2 receptor)
- PLXNA1 (plexin A1)
- EBP (EBP cholestenol delta-isomerase)
- CRYGA (crystallin gamma A)
- ARFRP1 (ARF related protein 1)
- TICAM1 (TIR domain containing adaptor molecule 1)
- BTF3 (basic transcription factor 3)
- MAP2K7 (mitogen-activated protein kinase kinase 7)
- RBCK1 (RANBP2-type and C3HC4-type zinc finger containing 1)
- ALDH4A1 (aldehyde dehydrogenase 4 family member A1)
- FXYD5 (FXYD domain containing ion transport regulator 5)
- AFF1 (ALF transcription elongation factor 1)
- ALMS1 (ALMS1 centrosome and basal body associated protein)
- APMAP (adipocyte plasma membrane associated protein)
- PRKACA (protein kinase cAMP-activated catalytic subunit alpha)
- UBE2L6 (ubiquitin conjugating enzyme E2 L6)
- FASTKD2 (FASTK mitochondrial RNA regulator 2)
- DOCK6 (dedicator of cytokinesis 6)
- IL1R1 (interleukin 1 receptor type 1)
- CCDC40 (coiled-coil domain 40 molecular ruler complex subunit)
- CD207 (CD207 molecule)
- APBA2 (amyloid beta precursor protein binding family A member 2)
- AGAP2 (ArfGAP with GTPase domain, ankyrin repeat and PH domain 2)
- BAP1 (BRCA1 associated deubiquitinase 1)
- MRPS16 (mitochondrial ribosomal protein S16)
- ARMH3 (armadillo like helical domain containing 3)
- NRSN2 (neurensin 2)
- PIN1 (peptidylprolyl cis/trans isomerase, NIMA-interacting 1)
- ATP2A3 (ATPase sarcoplasmic/endoplasmic reticulum Ca2+ transporting 3)
- ACTG1 (actin gamma 1)
- CEP135 (centrosomal protein 135)
- DR1 (down-regulator of transcription 1)

Set: CPC008 MCF7 24H-kuc103885 kuc103885n-10.0
